CPC006 MDST8 6H-zm 336372-102.71
Homo sapiens, Enrichr library LINCS L1000 Chem Pert

Set type: genes differentially expressed after treatment with a drug or compound
Resource: https://clue.io/

Up-regulated or higher (37):
AANAT ALPG APOC4 ARHGAP35 ATP2B1 ATP6AP2 BABAM2 BBX BCL7B BSPRY CDK16 CHAF1B CHCHD7 CLDN18 CNGB3 CORO1A CRY2 DEGS1 DLEC1 DPAGT1 DTL FAM215A FGA HEATR1 HFE
HSPH1 MELK NFKBIA NREP PHGDH POLE2 TCF25 THUMPD2 TMEM50A TRPM3 ZNF16 ZNF586

Down-regulated or lower (61):
IQCH, SLC19A4P, NAXD, COL4A3, BATF, IFRD1, FRZB, NR3C1, NR2E3, CFAP45, DBH, RFC2, ABCA5, EP400, KCNQ2, CSH1, C5, PRLH, PPID, PVR, COX7C, SPICE1, DBP, YRDC, ADRA1A,
GP2, CA12, LDB3, API5, ZFAND5, DSG2, NOTCH1, DLGAP4, CCL11, IFT81, INTS9, APRT, ASCC3, PTPN22, COL19A1, GNL3L, TAPBPL, KXD1, FSD1, CBFA2T2, FPGS, ATP6V0E1, CLPX, ALX3, PTPN13,
DUSP6, DLGAP1, ULK2, ARHGAP28, C3, GPR65, DRAM1, COG7, KLF9, CA3, LHX1
